# NEUROG3 OE MOUSE GSE3653 CREEDSID GENE 1664

Organism: Mus musculus
Source: Enrichr library TF Perturbations Followed by Expression
Set type: genes differentially expressed after knockdown, knockout, mutation or overexpression of the named gene
Resource: http://www.ncbi.nlm.nih.gov/geo/

Up-regulated or higher (240):
Col4a1, Tspan3, Ywhab, Ndufv3, Atxn7l3b, Rpl32, Sh3bgrl3, Ttc3, Atp6ap2, Id1, Igfbp4, Cyth2, Grina, Maged2, Mllt11, Fau, Mfap4, Pmp22, Mdk, Ckb, Ppp2r1a, Tax1bp3, Ndn, Mdh2, Neurog3,
Cdipt, Cdkn1c, H2az2, Enc1, Arpc3, Coxfa4, Rps19, Psmc5, Dynll1, Atp5pd, Cadm1, Uba52, Jpt1, Rps7, Ppp1r17, Kdm1a, Pcbp4, Tecr, Idh3g, Atp6v0e, Cox6b1, Ddah2, Clk1, Ppp1r14a, Rpl18a,
Tbcb, Dbn1, Ccnl1, Myo1b, Col3a1, Nedd4, Dnajc7, Myl6, Tma7, Serping1, Map1lc3b, Gabarap, Hes6, Saraf, Mtch1, Ppdpf, Marcksl1, Tsc22d1, Scg3, Gap43, Col4a2, Pigq, Selenow, H1f0, Vbp1,
Uqcrh, Actg1, Tubb2b, Uqcrb, Fabp5, Romo1, Bex2, Hsbp1, Isl1, Crmp1, Prpsap1, Stmn2, Arpc1a, Ppib, Calm2, Prdx2, Dll1, App, Rasl11b, Ramac, Prmt8, H3f3a, Igf2, Dpysl3, Pafah1b3,
Phldb2, Wbp1, Abracl, Ndufa1, Maged1, Rpl24, Itm2b, Stmn3, Ndufc1, Cnn3, Serinc1, Tspyl4, Gdi1, Tmsb10, Serpinh1, Ddx17, Gadd45a, Atp5f1a, Eef2, Sct, Rps28, Prmt2, Kif5c, Snrpg, Peg3,
Cd24a, Myl7, Tbca, Rpl23, Dusp4, Ddb1, Chgb, Gramd1a, Tpm4, Sptan1, Sox11, Wdr6, Igfbp5, Plin2, Pitx2, Cotl1, Tamalin, B2m, Dctn1, Psmb1, Dctn3, Cox5b, Atp6v0c, Npc2, Laptm4a,
Srsf5, Actb, H3f3b, Rgs4, Malat1, Tppp3, Slc25a4, Cox4i1, Rab7, Rps29, Eef1a1, Anapc5, Rabac1, Crabp1, Selenok, Rpl13a, Tagln3, Neurod1, Spsb4, Sox4, Rpl38, Bax, Ptma, Rpl37a, Lxn,
Cox7a2l, Bex3, Ubald2, Klc1, Rbmxl1, Rpl36a, Rps15, Dll3, Atp5mc3, Npr2, F2r, Pigp, Tubb3, Tpt1, Marcks, RPS4XP3, Dpysl2, Mfng, Rtn1, Stmn1, Nefl, Dync1i2, Tmem41a, Atp6v1g1, Hey1,
Ly6e, Ctsl, Glyr1, Eif3k, Uchl1, Ina, Pde2a, Rplp2, Fscn1, Gal, Pfdn6, Rpl23a, Adss1, Hnrnph1, Basp1, Nhlh2, Ints6, C12ORF57, Rps3, Dynlrb1, Nrep, Hacd3, Pdia3, Cfl1, Cpe,
Bhlhe22, Akr1a1, Paip2, Ppp1r14b, Gng3, Rack1, Macroh2a1, Gnas, Cox6a1, Vim, Ndufb11, Tmsb4x, Jkamp, Rps14, Sbk1

Down-regulated or lower (287):
Adh5, ADSS, Ahcy, Aimp1, Aldh9a1, Amd1, Anp32b, Apoe, Aprt, Asns, Asnsd1, Atp5f1c, Atp5if1, Atp5pb, Bccip, Bex1, Bex4, Birc5, Bnip3, Bnip3l, Bub1, C1qbp, Cacybp, Ccna2, Ccnb1,
Ccnb2, Cct4, Cct5, Cct6a, Cct7, Cdc20, Cdca5, Cdca8, Cdk1, Cdt1, Cenpw, Chchd1, Cks1b, Cks2, Cltc, Cnbp, Crabp2, Cripto, Cse1l, Csrp2, Cyp26a1, Dbi, Ddx1, Ddx39a, Dek,
Dhx15, Dkc1, Dnajc9, Dnmt3b, Dpy30, Eef1b2, Eef1d, Eef1g, Eif2s1, Eif2s2, Eif3e, Eif3i, Eif4ebp1, Eif5a, Emb, Emg1, Eras, Erh, Exosc7, Fam162a, Fat1, Fbl, Fkbp3, Galk1, Gapdh,
Gar1, Gars1, Gcsh, Gdi2, Gja1, Glo1, Cycs, Gmnn, Gnl3, Got1, Gpc3, Gpx1, Gyg1, H2az1, Hat1, Haus1, Hdac6, Hdgf, Hint1, Hk2, Hmbs, Hmgb2, Hmgcs1, Hmgn1, Hnrnpa0,
Hnrnpa3, Hnrnpf, Hsp90aa1, Hspa8, Hspd1, Hspe1, Idi1, Igfbp2, Impdh2, Ipo5, Ivns1abp, Jpt2, Kars1, Kif20a, Kif22, Kpna2, Krt18, Krt8, Lbr, Ldha, Lgals1, Lig1, Lin28a, Lsm3, Lyar,
Mad2l1, Magoh, Mcm4, Mcm5, Mcm6, Mcm7, Mest, Mettl9, Mki67, Morf4l2, Mrpl12, Mrpl42, Msh6, Msmo1, Mtm1, Myl2, Naa50, Naca, Naf1, Nap1l1, Ndufa2, Ndufa9, Nhp2, Nop10, Nop56,
Npm1, NR1I4, Nsun2, Nucleolin, Nup37, Nutf2, Odc1, Id3, Otx2, Pabpc1, Paics, Park7, Pcbp1, Pcbp2, Pcna, Pdcd5, Pgam1, Pgk1, Phf10, Phgdh, Phlda2, Pim2, Pkm, Plk1, Plp2,
Pls3, Pnp, Podxl, Pold1, Polr1c, Rbp4, Pou5f1, Ppa1, Ppia, Ppid, Prdx1, Prim1, Prtg, Psat1, Psma3, Psmb7, Ptges3, Pttg1, Ran, Ranbp1, Rbbp7, Rbm3, Rfc4, Rnf26, Rnps1,
Rpa1, Rpl10, Rpl10a, Rpl18, Rpl19, Rpl21, Rpl22, Rpl22l1, Rpl26, Rpl27, Rpl27a, Rpl3, Rpl35a, Rpl36al, Rpl4, Rpl6, Rpl7, Rpl7a, Rpl8, Rplp0, Rplp1, Rps12, Rps13, Rps15a, Rps2,
Rps24, Rps25, Rps26, Rps27a, Rps27l, Rps6, Rrm1, Rrm2, Rsl1d1, Ruvbl2, Sall4, Sec61g, Serbp1, Set, Shcbp1, Sinhcaf, Slc16a1, Slc25a5, Slc2a1, Slc2a3, Slirp, Smc4, Snhg4, Snrpa1, Snrpd1,
Snrpd2, Snrpe, Snu13, Snx5, Sox2, Srm, Srsf3, Srsf9, Ssrp1, Stoml2, Sumo1, Syce2, T, Tceal8, Tfdp1, Timm23, Tipin, Tkt, Tmem88, Tnnt2, Tomm20, Top2a, Tpi1, Trh, Trim28,
Ttr, Tuba1b, Uba2, Ubc, Ube2c, Uchl3, Uhrf1, Uqcrc2, Xpo1, Ybx1, Ybx3, Zic1

Study: GSE3653
